# RMC-6236_SW 1271

Organism: Homo sapiens
Source: Harmonizome dataset Tahoe Therapeutics Tahoe 100M Perturbation Atlas
Set type: drug perturbation
Association: gene-drug perturbation associations by differential expression of gene following drug perturbation
Measurement: gene expression by RNA-seq

RMC-6236 perturbation in SW 1271 cell line (Tahoe Therapeutics)

Increased expression (100):
HSP90AA1 HIVEP2 FTH1 LOC102724023 CRIM1 INTS6 TXNRD1 IGFBP3 ZSWIM6 NFE2L2 EEF2 HSP90AB1 GPRC5A SPTAN1 TXNIP SEMA3C PPP1R15A TIPARP MBNL2 ARIH1 NR4A3 RPS12 NPM1 TPI1 OXSR1
BIRC3 IFIT2 TLE4 AHNAK2 FTL GBE1 NCEH1 SIK2 NAP1L1 HSPA8 ATF3 NFKBIA SET AHR B2M RIOK3 USP9X DUSP12 DNAJA1 DNAJB1 EIF4G1 MPP2 DNAJC5 ENO2 NFE2L1
ATP1B3 TM9SF4 SIK3 GBP2 CYP1B1 CPNE1 RPS3 SPAG16 PCLO EIF4G2 ATP2B4 LATS2 APLP2 RAB31 IPO7 ABTB2 MED13L ARRDC3 NKD1 SMAD3 IFIT3 ANKRD28 LMNA MYOF GPHN
BAZ1B HSPH1 ZBTB10 SFTPA2 JARID2 HADHA EIF5 FOSB CD59 PA2G4 NR4A2 ROBO1 RPL23 GMDS TSC22D2 GABARAPL1 KANSL1L CALM2 RPS17 BRD2 PARP14 ANKRD33B ATP2B1 CPEB2 CDC42EP3

Decreased expression (100):
GAPDH, FNDC3B, VIM, TMSB10, HMGA2, TAS2R14, FLNB, PITPNC1, NF1, ITGA2, LRRFIP1, ZC3HAV1, EFNA5, CAPRIN2, TPT1, CNOT2, AKAP13, DNER, AGAP1, MACF1, SLC25A37, SIPA1L3, MAPKAP1, ANKRD11, TANC2,
ZMYND8, THSD4, SEMA3A, UACA, ANGPTL4, ATG7, IGF2BP3, PALM2AKAP2, SEMA4B, MAP3K5, NT5E, TM4SF1, TRPC4AP, ACTN1, ATM, NALCN, UBE2E2, ARHGEF28, SETD5, DST, CBFA2T2, PTK2, ERBIN, ITGB1, MCTP1,
PDE8A, LOC112694756, RBM39, APBB2, RIN2, PPFIBP1, BIRC6, SMURF2, ASPH, PYGL, HSPA5, NPAS2, MT2A, PARD3, TPM4, DOCK4, NKTR, PCED1B, PHLDB2, ANKHD1, ANKRD17, PTPN12, TAOK1, ERRFI1, RICTOR,
BMPR2, IGF2, LPP, GPC6, PRR16, DDX17, DERA, NCOR1, TBC1D8, TMEM263, SEPTIN7, NDRG1, PCCA, DCBLD2, CDKAL1, PBX3, SERPINE2, NGLY1, ITCH, ABL1, ZBTB20, LRCH3, ATXN1, ZNF609, SDC4
